Organism: Homo sapiens
Source: Enrichr library Sciplex Drug Perturbation Signatures 2025
Set type: genes differentially expressed after treatment with a drug or compound
Resource: https://jaspar.elixir.no/

Up-regulated or higher (499):
ABCC2, ACAD10, ACBD6, ACLY, ACSL4, ACTG1, ACTN1, ACTN4, AHCTF1, AHI1, AHNAK2, AKR1B1, AKR1B10, AKR1C1, AKR1C2, AKR1C3, ALDH1A1, ALDH3A1, ALG3, ANO10, ANO6, ANXA1, ANXA2, AP1M2, AP2A1,
AREG, ARFIP2, ARHGEF9, ARL6IP1, ARL6IP5, ARL6IP6, ARPC3, ARPC5, ASCC1, ASPH, ASPHD1, ASXL2, ATP2B1, ATP2B4, ATP5F1B, ATRX, AURKA, B4GALT1, BAMBI, BCAS1, BECN1, BICD1, BPTF, BRD10, BRD3,
BRF1, BRI3BP, BSG, BTN3A3, CACNA2D1, CALR, CAMK2D, CAND1, CANT1, CANX, CAP1, CASK, CAVIN1, CCAR1, CCNB1, CCNJL, CCT3, CCT4, CCT6A, CD151, CD81, CDC27, CDC42BPB, CDCA2, CENPB,
CENPE, CENPF, CHCHD2, CHUK, CLSTN1, CLTC, CLU, CMC1, CMIP, COL5A2, COMMD1, COMMD4, COPA, COTL1, CPEB4, CPNE4, CPSF2, CSE1L, CSNK1G2, CTSD, CWC22, DAB2IP, DARS1, DCAF7, DCBLD1,
DDX3X, DDX50, DHX36, DIPK1A, DIS3L, DLGAP3, DLGAP5, DMXL2, DPP8, DSPP, DSTYK, DUT, DYNC1H1, ECHS1, ECPAS, EFNA5, EHBP1, EIF2A, EIF3I, EIF4G1, ELF3, ENAH, ENO1, EPHX1, ERC2,
EREG, ERGIC2, EXOC7, EZH1, EZH2, FADS2, FAM120A, FAM13A, FANCC, FASN, FAT1, FAU, FBXO34, FLII, FLNA, FOXJ3, FOXM1, FTL, FYCO1, G3BP1, GALNT14, GAPDH, GARRE1, GART, GCLC,
GCLM, GCN1, GDE1, GEMIN5, GFOD1, GGT1, GIGYF2, GJD3, GLIS3, GNPDA1, GOLGA3, GOLM1, GPAT3, GPR39, GPX2, GPX4, GSTK1, GTF2I, GTF3C1, GULP1, H2AZ2, HEATR1, HEATR5B, HECTD1, HELLS,
HEXB, HIF1A, HLTF, HMGB1, HNRNPD, HNRNPU, HSP90AA1, HSP90AB1, HSPA4, HSPD1, HUWE1, ICE1, IGFBP4, IGSF1, IL13RA1, ILF3, IMMP2L, IMMT, IMPDH1, INO80E, IPO9, IQGAP1, IRF2BP2, ITFG1, ITGAV,
ITGB1, ITM2B, JPT1, KAT6A, KAT6B, KCTD1, KDELR1, KDELR2, KHSRP, KIF13A, KIF14, KIF18B, KLHDC4, KMT2C, KPNA3, KPNB1, KRT18, KRT7, KRT8, KRT81, KTN1, LANCL1, LCOR, LDHA, LDHB,
LRP11, LRP8, LRRFIP1, LTBR, MAD1L1, MAP7, MARCKS, MARK2, MBD4, MCM3, MCM6, MDH2, MED13L, MEGF9, METTL16, METTL8, MFHAS1, MFN1, MGST1, MGST3, MIB1, MKNK2, MLEC, MMS19, MORC4,
MPRIP, MPST, MRPS34, MTHFD2L, MUSK, MYH9, MYL6, MYO1B, MYO5A, MYOF, MZT2B, NARS2, NAXE, NCAPG, NCOA3, NCOR1, NDUFA9, NDUFS5, NEDD9, NF1, NFE2L1, NME1, NOL10, NOXA1, NPM1,
NQO1, NR2F2, NRCAM, NRDC, NRG2, NRIP1, NSMCE2, NT5C3A, NT5DC3, NUCKS1, NUMA1, NUP155, NUP188, NUP210, NUP85, OAS1, OAZ1, OSBPL1A, OSGIN2, OSMR, P3H4, PABPC1, PAXBP1, PCF11, PCM1,
PCNX4, PDK4, PFKP, PFN1, PHAX, PHGDH, PHPT1, PIK3C2A, PKM, PLEKHA6, PMPCA, PMS1, PON2, POTEF, PPDPF, PPFIBP1, PPP1R9A, PPP2R1A, PPP2R1B, PPP3CA, PRAME, PRDX1, PRKAR2A, PROCR, PRP4K,
PRRC2B, PRRC2C, PRXL2A, PSMA7, PSMC3, PSMC4, PTCD3, PTDSS1, PTGR1, PTK2, PTMS, PTPRK, PUF60, PYGB, R3HDM2, RAB10, RABL6, RACGAP1, RACK1, RAD21, RANBP1, RAPGEF1, RBBP8, RBCK1, RBFOX3,
RBM15, RBM19, RBM23, RBM26, RBM33, RBM47, RHBDD2, RHOT1, RNF13, RNF43, RNGTT, ROCK2, RPL11, RPL27A, RPL30, RPL32, RPL35, RPL37A, RPL38, RPL4, RPLP2, RPS16, RPS23, RPS3, RPS8,
S100A4, S100A6, SCAF11, SCD, SCMH1, SEC31A, SEC61A1, SEMA3C, SEMA3E, SENP6, SEPTIN11, SERPINE1, SET, SETX, SF3B2, SHKBP1, SIGMAR1, SKP1, SLC12A2, SLC16A1, SLC29A2, SLC35F5, SLC41A2, SLC6A4, SLC6A6,
SLC7A11, SLC7A5, SMAD4, SND1, SNRPB, SNW1, SNX24, SNX27, SNX3, SPNS1, SPPL2A, SREBF1, SRPK2, SRRM1, SSH2, STIP1, SUCLG1, SUMO2, SUPT20H, SUPT6H, SYNE2, SYNGR2, SYNJ2BP, SYT1, SYT17,
TACC2, TARBP1, TAX1BP1, TBC1D14, TBC1D16, TBC1D4, TBC1D5, TESC, TGFBI, TGFBR3, TGIF1, TIAL1, TKT, TM4SF4, TMCC1, TMED3, TMEM131, TMEM51, TNKS2, TOB1, TOP2A, TPI1, TPM2, TPX2, TRAF3,
TRAM1, TRAPPC12, TRAPPC9, TRIO, TRIP12, TRIR, TSC2, TSPAN4, TUBA1B, TUBB, UBAP2, UBE2O, UBE2R2, UBL4A, UBR3, UCK2, UGDH, UHRF2, ULK2, ULK4, UNC45A, USP11, USP47, USP9X, VASP,
VCP, VEZF1, VIM, VPS50, VRK2, WAPL, WDR81, WNK1, WNT7B, WWOX, XIAP, XPO5, XPO6, XRCC5, YLPM1, YWHAE, ZBTB38, ZBTB7A, ZC3HC1, ZCCHC8, ZFP36L1, ZNF260, ZNF704, ZNF782

Down-regulated or lower (500):
ANAPC5, PDXDC1, TGM2, TMEM192, RPL28, MUC5AC, CSGALNACT1, MCU, SETBP1, BLTP3B, CLIC4, NRP1, GPRC5A, CNTN1, PDE4D, VTI1A, GABPB1, GATAD2B, MAPKAPK2, AGAP1, MTA3, KLHL24, HAUS6, CREBBP, ERCC1,
UBA2, TAF15, TNRC6A, GRN, MYO9B, ARL15, MPHOSPH8, LRP10, UBE3C, PDE3A, MYH10, TJP1, GEN1, CDR2, KLF13, ESYT2, PHACTR2, CRTAC1, FOXP1, CNTNAP3B, SMG6, CRK, LPAR1, PPP2R5E, SBNO1,
CP, LUC7L, SHLD1, GRAMD1B, RPH3AL, OXSR1, ITPR2, DNAJC22, SEMA4B, CSNK1A1, LRMDA, PLD5, RASA2, NVL, SLC25A37, PRR12, SPTBN1, PBX3, PPP2R2A, OSBPL8, PLCB1, EXOC6, LGR4, PAN3, WSB1,
CDC42SE2, MAML3, TCF12, ARIH1, SPPL3, PDE4B, NFX1, RBM3, MTCL1, ARSD, SYNRG, TCP11L1, TBCB, APPBP2, ZCCHC7, DENND5B, NCOA7, FGG, PRSS23, NEMF, ZSWIM6, BBX, CD2AP, IPO7, FBXL17,
TTC17, SAMD8, RAB1A, PCSK6, NR2C2, ZFHX3, PATJ, SHLD2, TOP1, UBXN4, CNKSR3, TRIM37, USP3, ZFAND3, STX8, TTC28, PRKCSH, TANGO6, ITSN2, TRIM24, WIPF1, SMOC1, EEA1, BCAT2, NRG1,
SLC16A4, UBE2E2, GOLGB1, ABCC1, MBNL1, ALCAM, SPRED2, API5, SLTM, CEACAM6, UGGT1, GRAMD1A, EXOC6B, COL4A5, LRCH3, PLAAT3, PLCB4, THRB, MRPL13, SMAD3, MYO1E, PHF20, TBC1D8, SFXN5, MEF2A,
KDM2A, SNX13, RNF115, RTN4, MAP3K2, UBE2D2, MSRB3, TMED10, DUSP16, ANK3, ZNF292, PKP4, SRBD1, ARHGAP26, TFCP2, TXNRD1, TAOK3, APLP2, GOLGA2, MAP4, NDUFB9, MED13, PACSIN2, PLPP1, SLC23A1,
CHD6, JMJD1C, ASAP1, TP53, MACROD1, HSD17B11, PIBF1, RAB6A, FGD6, MICAL2, GABRB3, AFF1, ZNF146, RB1CC1, BABAM2, RPAP2, TBCA, RNASE12, ACACA, MTHFD1L, PLEKHA7, STK24, TM4SF1, GPC6, FCGBP,
DPYD, BAZ1A, FNDC3B, USP34, SLMAP, PDE7B, PCCA, ARHGEF28, RAB11FIP3, ANXA4, GSE1, TCF7L2, ADCY9, LMTK2, LSM14A, SAE1, MINK1, CLIP4, FBXL4, DHX34, ABCC3, SPECC1, ZNF280D, OPHN1, ATP9B,
ARHGAP17, MAP3K5, CPT1A, SLC45A4, MINDY2, ARHGAP5, TNFRSF10B, TLN2, KIAA1958, TRIOBP, ZNF33A, KCMF1, ZNF367, CAMK1D, SLC2A3, KANK2, PLEKHH2, TRERF1, RPN1, ATXN1, GOLPH3, ENSA, ETF1, RNF168, CARNMT1,
SFMBT1, KLHL5, SH3PXD2A, PAQR5, SLC38A1, CTNND1, ZNF346, RAB2A, TNRC18, FAM222B, PCNX2, VWA8, ZMYND8, RCC1, BMPR2, ZNF609, PPP6R3, TMTC2, PTPRA, GLG1, SMAD2, MEF2D, RNF19A, TNS4, DOCK10,
CHST11, SQSTM1, POLK, KIFAP3, CYP3A5, PRKD2, LARP4, WWP2, ANKRD11, KANK1, TNS3, RNF145, COP1, ITFG2, RAI14, KIDINS220, BRAF, LRP5, SVIL, GNB5, RPLP0, RBPMS, ARFGEF2, FBXL20, IL15,
GALNT15, ZCCHC14, PDS5A, RPS6, TBL1X, SPIRE1, PPP1R12B, CA12, COX7C, TMEM117, SLC39A11, GOSR1, PDLIM1, HNRNPF, MCM9, AKAP9, MYADM, R3HDM1, RNF111, CHD7, BMPR1B, NDUFAF7, SMC5, RAPH1, TPT1,
SPAG9, EPB41L1, NUP153, MCTP1, SHTN1, CKAP5, ARHGAP29, SLC25A43, BCAS3, ST6GAL2, FOSL1, MTUS1, BAIAP2L1, RPL6, GMDS, RFX7, GBE1, ADAMTS10, SMARCA2, GRB10, PCED1B, AVPI1, RPL23A, HP1BP3, IGF1R,
RABGAP1L, VMP1, ITGA3, SMAD6, RASSF3, ABCC4, SMIM14, NT5C2, TSEN2, BIRC6, NNMT, CACNA1D, FAF1, CERS6, LPCAT3, RBM39, SPATS2, THSD4, EDARADD, PHYKPL, MAPK8, IGF2BP3, FBXW7, FN1, DNMT3A,
NFAT5, GPCPD1, SLC22A3, PBRM1, TMEM135, MAPRE1, RPL13A, TPD52, FGA, MUC5B, HPCAL1, RHPN2, PAFAH1B2, CHD9, KYNU, EPB41L5, PECR, RNF216, EGLN1, LIMCH1, C5, TXLNG, FAM120C, CDC42BPA, PLAUR,
FBXO11, CYP4F11, ELP4, EML4, SFTPA2, TFDP2, FHL2, CNNM2, LAMB1, OSBPL10, THSD7A, NFE2L2, PANK2, TTLL10, VCL, MTDH, DCBLD2, AFF4, CLINT1, RTF1, KDM5B, RRP7A, KDM6A, APP, YBX3,
EHMT1, CYRIB, CRTC3, FSTL4, PLA2G4A, MDM2, LCLAT1, RNASE3, PBX1, ELF2, IGFBP3, NFIB, FNBP1, KPNA4, CYB5B, HGSNAT, DNPEP, RBM14-RBM4, BIN3, TPM4, BTBD2, EXT1, CSTPP1, CUX1, HSP90B1,
STK39, PPP4R1, ACACB, MAP3K20, KANSL1, PIKFYVE, NFIA, AQR, AP2A2, FOXN2, ZBTB20, EZR, PI4KB, DAPK1, CKAP4, TFPI, RFX3, AOPEP, CD46, RBM41, DHX57, KMT2E, LOC102724023, ROCK1, N4BP2L2,
MIA2, DNAJC5, MLLT3, RRAS2, PCDHB16, AGO2, DGKD, UBE2K, LLGL2, PHC3, TM9SF3, INO80, BHLHE40, STYXL1, PLS1, VPS13A, FCHSD2, USP8, ERC1, CREBRF, P4HB, SIPA1L3, CAMKMT, EGR1, DOCK5

Gene set: A549 CAPECITABINE 1ΜM 24H
